Organism: Homo sapiens
Source: Enrichr library Proteomics Drug Atlas 2023
Set type: proteins whose abundance changes after treatment with a compound
Resource: https://www.nature.com/articles/s41587-022-01539-0

Up-regulated or higher (148):
SBNO2 MSX1 TGFBR3 ONECUT2 PLAUR PGRMC1 CCHCR1 S100A5 GID8 GLRX CTHRC1 VSNL1 METTL25 TRIB3 NPNT CAPZB AHR LZTS1 RAB27B EXPH5 ZNF483 CDC42 ITGB4 RESF1 DCHS2
ZSWIM7 MACC1 TIMCC CDON ALPK3 ZBTB38 OASL RREB1 PLEKHA6 ARHGAP22 ANO8 DCTPP1 CORO2B NEIL3 DBI HSH2D DUSP6 DES YAF2 HOXB7 HBA1 NT5E DTX3L HSPH1 AAMDC
RETSAT SPRED2 AMFR HEMK2 CHST3 NDUFB8 H2AZ1 SLC2A13 ADCY10 TMOD2 NF1 JUN ACAD10 ADAM22 CASP9 SLC9B2 DUSP4 SBSN SETD9 TTC39B PTTG1IP LAMA1 TNK2 LGALS1 BANF1
ATP5PF TACSTD2 NKAP GM2A TRIM32 S100A14 VWA1 TTLL4 IFI30 F2RL1 EIF4EBP2 TRIAP1 LRRC20 SEMA3B TUBB4A CLDN3 IFIT3 MCOLN2 RAET1G ATG2B HNRNPK DGKD ITPKA RPL36AL PMF1
BLZF1 ALAS1 SKI IGSF8 COL1A1 ZNF185 VAMP2 OBSL1 RCAN3 GGACT SH3RF2 USP19 HSBP1 PSMB9 EPC2 ATRN SDCCAG8 RPL10A DMTF1 DPY30 UXT PDE7A NDFIP2 IFT38 TMEM200A
DGCR8 PXMP4 MED10 TMUB2 CPN1 ADIRF SYNE3 MYH13 MPV17L2 S100A6 ACVR1B ENO1 TNS4 PKN3 XTBD1 TGM2 TDRKH PLPP2 TP73 UQCRH ARHGAP44 DAAM1 IRF9

Down-regulated or lower (147):
- ABCA12 (ATP binding cassette subfamily A member 12)
- ABCF1 (ATP binding cassette subfamily F member 1)
- ABHD3 (abhydrolase domain containing 3, phospholipase)
- ABITRAM (actin binding transcription modulator)
- ADCY6 (adenylate cyclase 6)
- ADGRF1 (adhesion G protein-coupled receptor F1)
- AFG1L (AFG1 like ATPase)
- ALDH1A1 (aldehyde dehydrogenase 1 family member A1)
- ALDH1A3 (aldehyde dehydrogenase 1 family member A3)
- ALDH3B1 (aldehyde dehydrogenase 3 family member B1)
- AMACR (alpha-methylacyl-CoA racemase)
- APOBEC3B (apolipoprotein B mRNA editing enzyme catalytic subunit 3B)
- APOBEC3D (apolipoprotein B mRNA editing enzyme catalytic subunit 3D)
- ARFGEF3 (ARFGEF family member 3)
- ARL5A (ARF like GTPase 5A)
- ARL6IP6 (ARF like GTPase 6 interacting protein 6)
- AUNIP (aurora kinase A and ninein interacting protein)
- AZGP1 (alpha-2-glycoprotein 1, zinc-binding)
- B3GALNT2 (beta-1,3-N-acetylgalactosaminyltransferase 2)
- B3GALT6 (beta-1,3-galactosyltransferase 6)
- BCORL1 (BCL6 corepressor like 1)
- BET1 (Bet1 golgi vesicular membrane trafficking protein)
- C2CD4C (C2 calcium dependent domain containing 4C)
- CADPS (calcium dependent secretion activator)
- CALHM2 (calcium homeostasis modulator family member 2)
- CCDC15 (coiled-coil domain containing 15)
- CCNI (cyclin I)
- CDC14A (cell division cycle 14A)
- CDK6 (cyclin dependent kinase 6)
- CHAC1 (ChaC glutathione specific gamma-glutamylcyclotransferase 1)
- CHSY3 (chondroitin sulfate synthase 3)
- CLDND1 (claudin domain containing 1)
- COL14A1 (collagen type XIV alpha 1 chain)
- CPE (carboxypeptidase E)
- CR2 (complement C3d receptor 2)
- CROCC2 (ciliary rootlet coiled-coil, rootletin family member 2)
- CYP1A1 (cytochrome P450 family 1 subfamily A member 1)
- DDA1 (DET1 and DDB1 associated 1)
- DECR2 (2,4-dienoyl-CoA reductase 2)
- DGCR2 (DiGeorge syndrome critical region gene 2)
- DHRS3 (dehydrogenase/reductase 3)
- DNAAF3 (dynein axonemal assembly factor 3)
- DNAH9 (dynein axonemal heavy chain 9)
- DOK1 (docking protein 1)
- DSTYK (dual serine/threonine and tyrosine protein kinase)
- ENDOV (endonuclease V)
- F8A1 (coagulation factor VIII associated 1)
- FASTK (Fas activated serine/threonine kinase)
- FBXO31 (F-box protein 31)
- FKTN (fukutin)
- GCH1 (GTP cyclohydrolase 1)
- GDF15 (growth differentiation factor 15)
- GFER (growth factor, augmenter of liver regeneration)
- HGFAC (HGF activator)
- HMGCR (3-hydroxy-3-methylglutaryl-CoA reductase)
- HMGN4 (high mobility group nucleosomal binding domain 4)
- IGFBP6 (insulin like growth factor binding protein 6)
- ILRUN (inflammation and lipid regulator with UBA-like and NBR1-like domains)
- KDM6B (lysine demethylase 6B)
- KLC3 (kinesin light chain 3)
- KPTN (kaptin, actin binding protein)
- KRT8 (keratin 8)
- LTBP3 (latent transforming growth factor beta binding protein 3)
- LYST (lysosomal trafficking regulator)
- MKNK2 (MAPK interacting serine/threonine kinase 2)
- MRAS (muscle RAS oncogene homolog)
- MRPL18 (mitochondrial ribosomal protein L18)
- MYBPC1 (myosin binding protein C1)
- NARF (nuclear prelamin A recognition factor)
- NBPF20 (NBPF member 20)
- NCKAP1L (NCK associated protein 1 like)
- NDST1 (N-deacetylase and N-sulfotransferase 1)
- NRBF2 (nuclear receptor binding factor 2)
- NRIP1 (nuclear receptor interacting protein 1)
- ODC1 (ornithine decarboxylase 1)
- OGFRL1 (opioid growth factor receptor like 1)
- PDE4B (phosphodiesterase 4B)
- PDIA4 (protein disulfide isomerase family A member 4)
- PIEZO1 (piezo type mechanosensitive ion channel component 1 (Er blood group))
- PIP (prolactin induced protein)
- PLXNB1 (plexin B1)
- PPP1R11 (protein phosphatase 1 regulatory inhibitor subunit 11)
- PPP2R3C (protein phosphatase 2 regulatory subunit B''gamma)
- PRKAA2 (protein kinase AMP-activated catalytic subunit alpha 2)
- PSEN2 (presenilin 2)
- QTGAL (queuosine-tRNA galactosyltransferase)
- RAB19 (RAB19, member RAS oncogene family)
- RBBP8 (RB binding protein 8, endonuclease)
- REXO1 (RNA exonuclease 1 homolog)
- RHBDF1 (rhomboid 5 homolog 1)
- RHOQ (ras homolog family member Q)
- RNF141 (ring finger protein 141)
- RNF26 (ring finger protein 26)
- RPP21 (ribonuclease P subunit p21)
- SCARA3 (scavenger receptor class A member 3)
- SELENOT (selenoprotein T)
- SERINC1 (serine incorporator 1)
- SEZ6L2 (seizure related 6 homolog like 2)
- SIVA1 (SIVA1 apoptosis inducing factor)
- SLC16A10 (solute carrier family 16 member 10)
- SLC19A2 (solute carrier family 19 member 2)
- SLC25A23 (solute carrier family 25 member 23)
- SMAD3 (SMAD family member 3)
- SP6 (Sp6 transcription factor)
- SPRTN (SprT-like N-terminal domain)
- STARD9 (StAR related lipid transfer domain containing 9)
- STC2 (stanniocalcin 2)
- SYDE1 (synapse defective Rho GTPase activating protein 1)
- TBC1D31 (TBC1 domain family member 31)
- TFPI (tissue factor pathway inhibitor)
- THAP9 (THAP domain containing 9)
- TMC7 (transmembrane channel like 7)
- TMEM184C (transmembrane protein 184C)
- TMEM208 (transmembrane protein 208)
- TMEM259 (transmembrane protein 259)
- TNIP2 (TNFAIP3 interacting protein 2)
- TRIM13 (tripartite motif containing 13)
- TRIML2 (tripartite motif family like 2)
- TSPYL2 (TSPY like 2)
- TTC39A (tetratricopeptide repeat domain 39A)
- TXNDC15 (thioredoxin domain containing 15)
- VHL (von Hippel-Lindau tumor suppressor)
- WDTC1 (WD and tetratricopeptide repeats 1)
- ZBTB20 (zinc finger and BTB domain containing 20)
- ZBTB44 (zinc finger and BTB domain containing 44)
- ZC3H3 (zinc finger CCCH-type containing 3)
- ZC3H6 (zinc finger CCCH-type containing 6)
- ZC4H2 (zinc finger C4H2-type containing)
- ZDBF2 (zinc finger DBF-type containing 2)
- ZDHHC23 (zDHHC palmitoyltransferase 23)
- ZDHHC8 (zDHHC palmitoyltransferase 8)
- ZFP36L1 (ZFP36 like 1 zinc finger CCCH-type)
- ZFP36L2 (ZFP36 like 2 zinc finger CCCH-type)
- ZKSCAN2 (zinc finger with KRAB and SCAN domains 2)
- ZNF136 (zinc finger protein 136)
- ZNF142 (zinc finger protein 142)
- ZNF226 (zinc finger protein 226)
- ZNF264 (zinc finger protein 264)
- ZNF28 (zinc finger protein 28)
- ZNF503 (zinc finger protein 503)
- ZNF594 (zinc finger protein 594)
- ZNF600 (zinc finger protein 600)
- ZNF658 (zinc finger protein 658)
- ZNF721 (zinc finger protein 721)
- ZNF724 (zinc finger protein 724)
- ZRANB1 (zinc finger RANBP2-type containing 1)
- ZSCAN31 (zinc finger and SCAN domain containing 31)

Gene list: SD-208
